Organism: Homo sapiens
Source: Harmonizome dataset LINCS L1000 CMAP Chemical Perturbation Consensus Signatures
Set type: small molecule perturbation
Association: gene-small molecule associations by differential expression of gene following small molecule perturbation
Measurement: gene expression by L1000 assay

Increased expression (292):
COX5B, RNASE6, SYK, CNPY3, MGST2, TRIM23, BEST2, YY1, MAOA, CDKL3, NXPE4, PPP1R14D, ARK2N, KCNIP1, CEP70, SNRNP25, TAAR3P, CCRL2, RNASET2, EMP2, LONRF3, ATOH1, ZNF669, LST1, SPACA9,
TBXAS1, DNASE1L3, ZNF557, NUTF2, CR2, SLC18A1, EPCIP, NDUFA2, SPINK4, CSF1R, R3HCC1L, CHPT1, CNGA3, NR2E1, NR2C2, PIGA, SLCO1C1, ZNF614, FCGBP, APAF1, LY86, JAM2, TMEM242, MS4A6A, SURF1,
CSF2RA, EAF2, GATD3, CLCA1, DPF3, MDM4, CCNK, RBMS3, EMC8, TM6SF1, ST7L, IZUMO4, TBC1D22B, TMEM187, EDDM3A, COL4A3, MUC2, ATF7, RPA3, TSPO, DDT, C1orf54, BTNL8, ATAD5, KLK15,
SIGLEC7, CDKL2, CLEC1A, PHKG1, IKZF5, SPATA6, TMLHE, RAD51B, AIF1, MYBPC1, ADORA3, GRK4, SSR4, CD86, ADCYAP1R1, TYROBP, PIGR, CCDC7, NEURL1, GDAP2, DBH, ATP1B2, RNASEH2A, ZMYM5, ST3GAL4,
MAP2K6, ELL2, PHAF1, PDK4, NDUFB1, POU3F2, TLR7, RBBP4, TSPY1, ERO1B, TLE3, MARCKSL1, LILRB4, KAT8, CATSPERG, HSBP1, CHRNA5, SH3BGR, TOMM22, ENSA, KCNJ14, CDK6, UBFD1, KCNQ1, HOXB13,
IRF8, BPY2, SLC26A3, SLC39A9, DCTN4, PSMA6, UBE2NL, MGAT4A, TNFSF18, INHA, POP5, STAC, KLHL29, SCNN1G, NOCT, ASTN2, CHST5, SWAP70, TMCO1, SPRYD7, MYH15, HSD3B2, C19orf53, HMGN5, CEPT1,
TRAPPC2L, LAIR2, SLC6A14, CYBB, CNGB3, S1PR1, DNASE2, HOXB9, TMEM59, NOX1, TGFB2, RWDD1, SPRING1, SNRPN, CA4, ZSCAN5A, NDRG4, ADAP2, TLR5, NDUFB11, CD1B, POLR2J, HES2, FRS2, ACP1,
COX7B, TEX13A, COPG1, BANK1, LHX6, H2AP, MT3, NEUROD6, EDF1, GABRA1, SSR1, ATP5PD, PRPF4, SPINK2, WNT7A, GPA33, RPL3L, NCF4, DNAJC7, SIVA1, CHGB, TMEM209, REXO5, GPR18, HMHB1,
ALDH2, CD44, PSG7, ERP44, SYNGR2, HLA-DRA, LIMD1, CNBP, BCAS3, PTPRB, NOL12, FNTB, CD3D, ERCC8, CHGA, UCN, HNRNPL, ATP2C2, GDAP1, WDR48, TNFRSF11A, RRAGB, KLHL4, ADAM20, COX4I1,
CSPG5, JPT1, MS4A12, ZNF79, LSM3, MPC1, GID4, LYL1, SIDT1, ATP1A2, GPR32, LRRN3, NPHS1, CREBL2, GRIA4, PIGP, DCLRE1B, GNA13, RNF186, DUOX2, SGPP1, MARCHF6, XYLT1, LY96, EYA4,
ASTN1, CORO1C, SCAI, NPY6RP, CMC2, CFDP1, USPL1, RENBP, DCXR, AQP4, PREPL, RNFT1, NRXN1, GLRA2, DISC1, INVS, PDK3, GAPVD1, SAP30L, BRINP3, AK2, PPARGC1A, ATG10, AVPR1A, ATG16L1,
GRIK1, STAB2, MIR9-1HG, RHOH, NRCAM, ASIP, PPP6C, CEBPG, DYNLT3, FEV, RABGAP1, GRPEL1, PLA2G10, POLR2J2, TGFBR1, SOD1, CD48

Decreased expression (223):
RPS3A, DHRS1, FAM20B, B4GALT5, TPM1, ELAC2, EML3, CCN4, ABCC2, REC8, SOX13, MSL1, COL16A1, SLC11A2, CYP4F3, MCM3, C11orf24, DRD1, BMP1, ISLR, EGFL6, RGS14, BICC1, TRANK1, B4GALT2,
TP53I11, CIC, TMEM109, PRRX2, ZDHHC18, PAFAH1B1, PDE1B, EMILIN1, CNDP2, CUL7, KCND3, PPFIA1, PTGIR, LRP1, IGHMBP2, COL14A1, CHST1, ZNF516, TRIM58, FGB, ARHGAP1, LRPAP1, KERA, AZF1, NPR2,
KCNA10, SCRN1, KIF3B, OSBPL10, COL5A1, RPA1, F2, PTGIS, THY1, LIPC, NPHP4, RAB17, TOX3, NMT2, FAT4, PA2G4, COL5A2, CYP2D7, INTS5, TMEM121, PLA2G12A, ALDH8A1, GPR6, CELF1, RPS15A,
VPS54, ARHGEF17, CCT6A, AHSG, NR3C1, GPX7, TUT1, ZNF814, KAT6B, API5, SLC16A4, VCAN, MFN2, FAM168B, CYP2C9, ATRX, TCL1B, DDX42, GCLC, UNC5B, FMOD, SLC22A1, RPL37, MAP2K4, CHD4,
PLEKHG3, CTDNEP1, ZNF282, MGRN1, SMTN, SRPK1, TRIM17, SNRNP70, SMC4, GALE, FGFR3, GNL1, RASSF9, SAA4, DDHD2, ZNF467, UBE3C, BMPR1A, WWP1, CTCF, H6PD, FAM149A, HOOK1, ICMT, IQSEC3,
ERBB3, PDYN, TCF20, HNRNPDL, IL26, KEAP1, EHHADH, STK25, GAREM1, TMPRSS6, DPH2, SSH3, PALM, GLS2, MANSC1, ANKRD6, BAAT, CD248, LRP6, ACIN1, DCTN1, ABL1, FBLN1, ZNF783, LBR,
PFN2, KLC1, SQOR, MPIG6B, TUBB1, RPS14, ELN, HLX, IFIT2, APOA2, SECTM1, CCS, SLC22A7, COL1A1, LTBP1, GJC2, RING1, RELN, PHKB, GPR88, TRO, F10, TPBG, MN1, ARID3A,
ADD2, HDAC9, RBFOX2, THTPA, CARD10, MYO1D, GCNT1, NYNRIN, EPRS1, APOL1, PLCE1, HMGN4, ESRRA, CHRD, PYCR1, COL6A2, PTPRD, DCTD, LMNB2, IGFBP1, NRIP2, IFI16, GLI2, FBLN2, EFS,
TGS1, MEOX1, SORBS2, TJP3, F9, NRDE2, FBXO7, RXRB, PENK, NHERF2, VAV3, GPR161, PLAGL1, HPN, ARFGEF1, PATJ, EYA1, RABGGTA, OSGIN1, PERP, AQP5, THPO, EMSY

Gene list: BRD-K67177501
